GPR39 knockdown 96h A375
Homo sapiens, Enrichr library L1000 Kinase and GPCR Perturbations

Set type: genes differentially expressed after knockdown, knockout, mutation or overexpression of the named gene
Resource: https://clue.io/

Up-regulated or higher (300):
SLITRK5 RABGGTB IFRD1 DYRK1B FLJ11710 DNAH2 PRAMEF12 AGRP PHLDB1 PCGF3 FAM13C GPR137 ZNF500 MEX3C ZNF93 SPTBN5 EGR4 KCNJ10 CNOT4 HLA-DOA PKD2L2 RANBP17 GNB3 ITGAM SOCS1
ADAMTS12 EDDM3A ZNF132 DOK5 AFDN IL1B KRTAP5-9 IFNA21 SMG1 WFDC8 ZNHIT2 XCR1 KCNJ13 TEX41 HS3ST3B1 LOC51145 LOC100294145 NFKBIE MEF2A ACSL3 LOXL1 OR2C1 LGALS13 GJA8 RPP14
TRPA1 SLC1A6 MSH4 HECW1 RADX PRKN SLC9A1 GUCY2F ZNF623 PMFBP1 TF PLEK2 IQCB1 FAM110D ACKR2 NAG18 CACNA1I KRTAP2-4 DIDO1 PRPF40A BCL9 DLGAP2 MC5R SSBP1 ZNF816
SLC8A1 ERICH1 RAPGEF3 TGFB1 OR7C1 HR44 PEX11B OR10H1 URB1 NPVF IL9R H2AC16 FLJ11292 BAZ2A WDCP TRAF2 ADGRB1 SNAPC4 PLA2R1 SDS ANXA10 KRTAP4-7 PPBPP2 IGSF9B MCHR1
TRHR HTR6 LOC647070 GAS8-AS1 GON4L SLC19A4P MAPK4 PDE4C GZMB RAD21L1 CCR9 TNNI3K IL18BP FN3K MPP3 OR2F1 ASB4 MYH15 SYT12 SIGLEC8 DAPP1 GPX5 KLK14 FSHR ZNF654
CCDC9 PCDHGB6 ADAMTS6 PAX4 MMP27 CCL1 TMEM127 NPPC OR7A10 OR11A1 TCF20 KMT2D FOXD3 KCNG2 LOC92249 AAK1 SMIM7 CD8A MCPH1 SCAND2P SPTLC3 ST3GAL1 ERC1 MAGEC3 SEMA3A
GHRH LZTS1 CA7 H2AC14 KRTAP5-8 NRG2 SCN11A ZC3H7B LPXN CRHR2 RUSC2 PSORS1C1 IRAG2 BTNL2 NR1H4 IFNA7 DDX42 OR1A2 LOC646934 TRPC7 H2AP ITSN2 DOP1A EPHB3 STAG3L1
NSUN7 KIAA0509 IL36R PRKCE GTPBP10 OR10H2 MYLK3 LMAN1L TSBP1 BTRC ZNF79 POFUT2 SLC16A8 LOC100130354 NFKBIB SPIN2A GRIN2B USP22 TCP11 KIR2DS1 PPP4R4 KIAA1654 HRH4 H2AC15 SPATA31F2P
CYP4A22 RS1 YIPF2 OR7E24 CDK8 CREB3L1 ALDOAP2 CTAGE11P RNF17 PAK4 DIAPH2-AS1 TAS2R7 TBX5 GARNL3 TMEM40 PDYN CCDC177 BAG5 QSOX1 OVOL1 CYLC2 POGZ NOVA2 XIAP ARMCX4
CRISP1 CDON LGI1 BPY2 AVPR1A ACTG1 NALF2 RPUSD2 SLC49A3 HARS1 GPR45 ZC2HC1C ITIH4 ZNF43 BNC1 OR5I1 USP49 COQ8B BMP3 PTGIS DKFZP434C153 VPS53 LY6G6E CXCR1 FUT5
CPN2 EXTL1 GPATCH4 ICOSLG RHO IFNA1 ZNF589 KCNJ8 LHCGR CLEC16A THPO MARK4 EEA1 PPIAL4A H2AC4 HRH3 ADAM5 UCP3 COL19A1 RPL35 AVPR2 BMP4 CDH22 CCKAR OR1F2P
RAI14 KIF17 MPPED1 DRD5 TGS1 MAPRE3 FAM215A ZNF280A HTR7 THRB SMR3B TUBB7P NCLN PDE12 CRLF2 SH3PXD2A KRT37 SLC7A4 SLC25A30 ZBTB22 LOC100093698 RRH ROBO1 MCFD2 ZSCAN32

Down-regulated or lower (300):
PEF1, PSMD14, VANGL1, ARIH1, LOC100131532, RPL19, TUBA1A, AKAP5, SEMA4A, SRSF7, ACOX1, FAXDC2, MRPL49, SNAP91, ATP6V1D, DPAGT1, PTGDS, SERPINH1, SLC16A5, FIS1, TUFM, TFPI, DCLRE1A, FANCC, THOC2,
PIGN, ANXA7, CPS1-IT1, SF3A3, C2CD5, AHNAK2, LOC441601, GGCX, LRRC8E, IDE, ATP5PB, COPS8, P4HA2, RUFY3, CNP, YBX3, SNED1, PTN, CCNI, RAD54L, MKRN2, LMO1, PRDM2, LRPPRC, TAF5,
GOLGA1, C1QBP, GOLGA8H, LYRM9, XPA, TAOK2, LNPEP, TOP3A, KMT5A, KIF22, SCLY, AGMAT, CTPS2, CZIB, NCAPH2, MRPL16, FCER1A, COASY, TRIM66, ACADS, PPP1R2, SSR1, LOC644450, H2BC13, APEX1,
KHNYN, MAT2A, DECR2, RPL36AL, ENOSF1, PPT2, CORO1C, DST, WDR83OS, SPR, LSM12, DOLK, CDC42EP4, AREL1, AGBL5, UQCR10, ARIH2, WASHC3, PFKFB1, ORMDL2, CNOT1, TYW1, KAT8, UBAP2L, USP32,
SRR, COA1, EN1, ZWINT, GNAQ, MPV17, RPP38, RAB3IL1, RCC1L, RAD50, CASP8AP2, FXN, N4BP2L1, AGO1, ERMAP, GNB5, POLRMT, USP21, UQCRQ, USP7, BECN1, GJB3, TPH1, TMEM109, NFATC3,
DDX23, SLC35F6, CERS4, CAVIN2, CCSER2, MTMR4, IKZF2, WDR12, CASP5, RSAD1, ENTPD7, WSCD2, SPAST, TMEM97, SEC61A2, DNM1, UTP11, KIAA0586, DYNC1LI1, PARG, PEX2, PEX19, INE1, STK17A, DHX15,
NUDT9, RNF208, GNPDA1, KSR1, IL19, PITPNA, SPP2, PEX3, EPB41L2, ALDH3A1, ACAD10, FAM66D, TAGLN, TAF5L, CARHSP1, ANKRD55, PIGC, ATP6V0A2, POLR2L, COPB2, EIF2S3, APBB3, STARD8, ZNF221, MTRF1,
SULT4A1, STAU2, RPS15A, IGHD, ABLIM1, GMPPA, SHOX2, ING1, MRPL17, PKN2, PAPOLG, MOSPD3, LOC81691, CSRP1, RIC8B, TKT, NME8, HARS2, SLC5A2, LARP4, H2AX, PSME3, DDX47, URB2, TMCO1,
AKR7A2, SRSF2, GLE1, SLC12A3, ZNF410, EMC1, MIIP, DRC8, GORASP1, SLC2A8, COG4, KCNK7, CEP76, GREB1, GOT2, CAMTA1, NUDT6, OTUD3, HOXA10, YRDC, MRPS16, TMEM186, GRAP2, C1GALT1, ARHGEF4,
FKBP2, RAF1, FZR1, TUBA1B, ZNF672, PCIF1, PDLIM3, C1orf35, RABL3, KNTC1, RMND1, ARHGAP17, TNFSF8, SLC17A6, TKFC, TSNAX, LGALS14, SLC24A1, FAM86C1P, JADE2, MRM1, SERPINB6, TMEM254, FRAT1, COPS6,
HLCS, PIK3CB, DMTN, NDUFA9, HSPA8, C19orf53, DIAPH1, CLEC2B, BCAS3, HNRNPM, CYCS, PPP4C, LGALS1, OSGEPL1, GTF2H2B, MIR600HG, LSM5, ACSL5, PTEN, DNM3, COX5B, SH3YL1, ANXA2, TNPO2, NAGA,
ATP6V0D1, BIN3-IT1, CENPB, STAT5B, NBR1, PIN1, ABCB7, CFL1, AKR1B10, SNTB2, YBX2, WDR37, CDC27, ZNHIT1, TSR1, RPL39, DHRS12, PLEKHM2, TSPAN4, DLG4, ZBTB14, OIP5, POLQ, VWA8, DAG1
